Organism: Homo sapiens
Source: Harmonizome dataset CMAP Signatures of Differentially Expressed Genes for Small Molecules
Set type: small molecule perturbation
Association: gene-small molecule associations by differential expression of gene following small molecule perturbation
Measurement: gene expression by microarray

Increased expression (98):
- ACSBG2 (acyl-CoA synthetase bubblegum family member 2)
- ALDH3B1 (aldehyde dehydrogenase 3 family member B1)
- AQP7 (aquaporin 7)
- ARHGEF10L (Rho guanine nucleotide exchange factor 10 like)
- ATP8B2 (ATPase phospholipid transporting 8B2)
- BAZ1B (bromodomain adjacent to zinc finger domain 1B)
- BCAN (brevican)
- BIRC7 (baculoviral IAP repeat containing 7)
- BMP2K (BMP2 inducible kinase)
- CA12 (carbonic anhydrase 12)
- CACFD1 (calcium channel flower domain containing 1)
- CACNA1A (calcium voltage-gated channel subunit alpha1 A)
- CACNA2D2 (calcium voltage-gated channel auxiliary subunit alpha2delta 2)
- CALB2 (calbindin 2)
- CAMKV (CaM kinase like vesicle associated)
- CATSPERZ (catsper channel auxiliary subunit zeta)
- CCN5 (cellular communication network factor 5)
- CD2BP2 (CD2 cytoplasmic tail binding protein 2)
- CDK10 (cyclin dependent kinase 10)
- CHRNA2 (cholinergic receptor nicotinic alpha 2 subunit)
- CLTA (clathrin light chain A)
- CNTFR (ciliary neurotrophic factor receptor)
- COL18A1 (collagen type XVIII alpha 1 chain)
- CORT (cortistatin)
- CPM (carboxypeptidase M)
- DGCR11 (DiGeorge syndrome critical region gene 11)
- DGCR8 (DGCR8 microprocessor complex subunit)
- DNAH7 (dynein axonemal heavy chain 7)
- DSPP (dentin sialophosphoprotein)
- DUSP26 (dual specificity phosphatase 26)
- EFR3B (EFR3 homolog B)
- FSCN1 (fascin actin-bundling protein 1)
- GADD45B (growth arrest and DNA damage inducible beta)
- GAL (galanin and GMAP prepropeptide)
- GIT1 (GIT ArfGAP 1)
- GNAO1 (G protein subunit alpha o1)
- GNL1 (G protein nucleolar 1)
- GPX3 (glutathione peroxidase 3)
- H6PD (hexose-6-phosphate dehydrogenase/glucose 1-dehydrogenase)
- IGHA1 (immunoglobulin heavy constant alpha 1)
- IHH (Indian hedgehog signaling molecule)
- INSR (insulin receptor)
- IQCC (IQ motif containing C)
- KCNF1 (potassium voltage-gated channel modifier subfamily F member 1)
- KIF25 (kinesin family member 25)
- KIF3C (kinesin family member 3C)
- KIR2DL5A (killer cell immunoglobulin like receptor, two Ig domains and long cytoplasmic tail 5A)
- LILRA4 (leukocyte immunoglobulin like receptor A4)
- LIMS2 (LIM zinc finger domain containing 2)
- LLGL1 (LLGL scribble cell polarity complex component 1)
- MBP (myelin basic protein)
- MIR9-1HG (MIR9-1 host gene)
- MISP (mitotic spindle positioning)
- MMP16 (matrix metallopeptidase 16)
- MOB3B (MOB kinase activator 3B)
- MRC2 (mannose receptor C-type 2)
- MT3 (metallothionein 3)
- MUC5AC (mucin 5AC, oligomeric mucus/gel-forming)
- NCR2 (natural cytotoxicity triggering receptor 2)
- NDRG2 (NDRG family member 2)
- NPEPL1 (aminopeptidase like 1)
- NPIPB15 (nuclear pore complex interacting protein family member B15)
- OMG (oligodendrocyte myelin glycoprotein)
- OR10H1 (olfactory receptor family 10 subfamily H member 1)
- PADI1 (peptidyl arginine deiminase 1)
- PKD1 (polycystin 1, transient receptor potential channel interacting)
- PLCG1 (phospholipase C gamma 1)
- PLD2 (phospholipase D2)
- PLPPR3 (phospholipid phosphatase related 3)
- PRB1 (proline rich protein BstNI subfamily 1)
- PRB3 (proline rich protein BstNI subfamily 3)
- PRDM14 (PR/SET domain 14)
- PSG4 (pregnancy specific beta-1-glycoprotein 4)
- PTGER3 (prostaglandin E receptor 3)
- PTN (pleiotrophin)
- RAB2A (RAB2A, member RAS oncogene family)
- RAB40B (RAB40B, member RAS oncogene family)
- REM1 (RRAD and GEM like GTPase 1)
- RNF5 (ring finger protein 5)
- RTEL1 (regulator of telomere elongation helicase 1)
- SCN5A (sodium voltage-gated channel alpha subunit 5)
- SLC4A4 (solute carrier family 4 member 4)
- SLC5A5 (solute carrier family 5 member 5)
- SORBS3 (sorbin and SH3 domain containing 3)
- SPDEF (SAM pointed domain containing ETS transcription factor)
- STAB2 (stabilin 2)
- STK11 (serine/threonine kinase 11)
- TFF1 (trefoil factor 1)
- TMCC2 (transmembrane and coiled-coil domain family 2)
- TNFAIP1 (TNF alpha induced protein 1)
- TRAPPC14 (trafficking protein particle complex subunit 14)
- TRAPPC9 (trafficking protein particle complex subunit 9)
- TUBA4B (tubulin alpha 4b)
- TUT1 (terminal uridylyl transferase 1, U6 snRNA-specific)
- USP7 (ubiquitin specific peptidase 7)
- VGF (VGF nerve growth factor inducible)
- WFDC8 (WAP four-disulfide core domain 8)
- ZFHX2 (zinc finger homeobox 2)

Decreased expression (99):
ACACA, APOC2, ARL4A, ASTE1, AVEN, BABAM1, BARD1, BCL7B, CACNA2D3, CCL2, CDCA8, CHAC1, CLDN15, COMMD9, CST7, CSTPP1, DHX8, DNAJC3, DPF2, ENDOG, FADS2, FKTN, FUCA1, GAB2, GALE,
GBA1LP, GET3, GIT2, GNAI2, GOLGA3, GPS2, ITFG1, ITPA, KEAP1, KLF2, KLHL21, LAMP5, LIG1, LPCAT1, MAD1L1, MCRS1, MGMT, MMACHC, MPV17, MYLIP, NADSYN1, NAGK, NCF1C, NEU1, NSUN5P1,
NVL, OGDH, ORC1, OSGEPL1, P2RY6, PAF1, PAGR1, PCTP, PDSS2, PGS1, PHKG2, PIN1, PIP4K2C, PNRC1, PPM1G, PRKCD, PRR3, PSMB8, PTOV1, RAB4B, RABEPK, RASSF1, RBM10, RBM14, RNASE6,
RWDD2B, SAC3D1, SCNM1, SLC25A28, SLC9A8, SMG9, SNX17, SNX5, TARS2, TEX264, TGFBRAP1, TMEM109, TTPAL, TXLNA, UBAC1, UBE2M, USP5, VPS28, VPS52, WDR6, WDR7, ZDHHC4, ZNF33B, ZNF652

Set: glibenclamide-1546
